# Bimiralisib_NCI-H1792

Organism: Homo sapiens
Source: Harmonizome dataset Tahoe Therapeutics Tahoe 100M Perturbation Atlas
Set type: drug perturbation
Association: gene-drug perturbation associations by differential expression of gene following drug perturbation
Measurement: gene expression by RNA-seq

Bimiralisib perturbation in NCI-H1792 cell line (Tahoe Therapeutics)

Increased expression (100):
- AKAP12 (A-kinase anchoring protein 12)
- GAPDH (glyceraldehyde-3-phosphate dehydrogenase)
- MAGI2 (membrane associated guanylate kinase, WW and PDZ domain containing 2)
- IFI44L (interferon induced protein 44 like)
- PARP14 (poly(ADP-ribose) polymerase family member 14)
- VIM (vimentin)
- CAMK1D (calcium/calmodulin dependent protein kinase ID)
- B2M (beta-2-microglobulin)
- GLCCI1 (glucocorticoid induced 1)
- EIF2AK2 (eukaryotic translation initiation factor 2 alpha kinase 2)
- IFI6 (interferon alpha inducible protein 6)
- RPS6 (ribosomal protein S6)
- RPS12 (ribosomal protein S12)
- SDK1 (sidekick cell adhesion molecule 1)
- ABTB2 (ankyrin repeat and BTB domain containing 2)
- ASPH (aspartate beta-hydroxylase)
- SP100 (SP100 nuclear body protein)
- MT2A (metallothionein 2A)
- RPS8 (ribosomal protein S8)
- GBE1 (1,4-alpha-glucan branching enzyme 1)
- HSP90AA1 (heat shock protein 90 alpha family class A member 1)
- RPL31 (ribosomal protein L31)
- PLOD2 (procollagen-lysine,2-oxoglutarate 5-dioxygenase 2)
- ZSWIM6 (zinc finger SWIM-type containing 6)
- RPS19 (ribosomal protein S19)
- AADAC (arylacetamide deacetylase)
- STAT1 (signal transducer and activator of transcription 1)
- AGAP1 (ArfGAP with GTPase domain, ankyrin repeat and PH domain 1)
- INTS6 (integrator complex subunit 6)
- NAP1L1 (nucleosome assembly protein 1 like 1)
- EDIL3 (EGF like and discoidin domains 3)
- PLIN2 (perilipin 2)
- SAMD9 (sterile alpha motif domain containing 9)
- BNIP3 (BCL2 interacting protein 3)
- RPL37A (ribosomal protein L37a)
- RPS29 (ribosomal protein S29)
- MX2 (MX dynamin like GTPase 2)
- SQSTM1 (sequestosome 1)
- PMEPA1 (prostate transmembrane protein, androgen induced 1)
- RPS27 (ribosomal protein S27)
- IFIT3 (interferon induced protein with tetratricopeptide repeats 3)
- KTN1 (kinectin 1)
- FN1 (fibronectin 1)
- IMMP2L (inner mitochondrial membrane peptidase subunit 2)
- ANGPTL4 (angiopoietin like 4)
- RPS17 (ribosomal protein S17)
- EXT1 (exostosin glycosyltransferase 1)
- TPT1 (tumor protein, translationally-controlled 1)
- PTPRB (protein tyrosine phosphatase receptor type B)
- RPL36 (ribosomal protein L36)
- NAV2 (neuron navigator 2)
- ITPR1 (inositol 1,4,5-trisphosphate receptor type 1)
- MX1 (MX dynamin like GTPase 1)
- CA12 (carbonic anhydrase 12)
- RPLP1 (ribosomal protein lateral stalk subunit P1)
- RPLP2 (ribosomal protein lateral stalk subunit P2)
- ALCAM (activated leukocyte cell adhesion molecule)
- IFIT2 (interferon induced protein with tetratricopeptide repeats 2)
- RPL23 (ribosomal protein L23)
- ANKRD28 (ankyrin repeat domain 28)
- STXBP5 (syntaxin binding protein 5)
- CUX1 (cut like homeobox 1)
- RPS25 (ribosomal protein S25)
- HDAC9 (histone deacetylase 9)
- RPL11 (ribosomal protein L11)
- RPL17-C18orf32 (RPL17-C18orf32 readthrough)
- FTL (ferritin light chain)
- ENO1 (enolase 1)
- LHFPL2 (LHFPL tetraspan subfamily member 2)
- TIMP1 (TIMP metallopeptidase inhibitor 1)
- FBN1 (fibrillin 1)
- PMP22 (peripheral myelin protein 22)
- RPL32 (ribosomal protein L32)
- WWOX (WW domain containing oxidoreductase)
- RAD51B (RAD51 paralog B)
- DST (dystonin)
- RND3 (Rho family GTPase 3)
- TPST1 (tyrosylprotein sulfotransferase 1)
- IFITM3 (interferon induced transmembrane protein 3)
- HIVEP2 (HIVEP zinc finger 2)
- ITGA2 (integrin subunit alpha 2)
- IGFBP3 (insulin like growth factor binding protein 3)
- MTSS1 (MTSS I-BAR domain containing 1)
- RACK1 (receptor for activated C kinase 1)
- RIGI (RNA sensor RIG-I)
- HS2ST1 (heparan sulfate 2-O-sulfotransferase 1)
- RPL28 (ribosomal protein L28)
- IFITM1 (interferon induced transmembrane protein 1)
- BAZ1A (bromodomain adjacent to zinc finger domain 1A)
- BMPR2 (bone morphogenetic protein receptor type 2)
- RPL37 (ribosomal protein L37)
- DHRS3 (dehydrogenase/reductase 3)
- ISG15 (ISG15 ubiquitin like modifier)
- SAMD9L (sterile alpha motif domain containing 9 like)
- RPS3 (ribosomal protein S3)
- RPS13 (ribosomal protein S13)
- LRMDA (leucine rich melanocyte differentiation associated)
- IFIH1 (interferon induced with helicase C domain 1)
- NFATC2 (nuclear factor of activated T cells 2)
- ADAMTS14 (ADAM metallopeptidase with thrombospondin type 1 motif 14)

Decreased expression (100):
- NAMPT (nicotinamide phosphoribosyltransferase)
- RBM39 (RNA binding motif protein 39)
- CD55 (CD55 molecule (Cromer blood group))
- GOLGA4 (golgin A4)
- CD44 (CD44 molecule (IN blood group))
- RICTOR (RPTOR independent companion of MTOR complex 2)
- HSPA5 (heat shock protein family A (Hsp70) member 5)
- HIF1A (hypoxia inducible factor 1 subunit alpha)
- CXCL8 (C-X-C motif chemokine ligand 8)
- GRB10 (growth factor receptor bound protein 10)
- OSMR (oncostatin M receptor)
- NPC1 (NPC intracellular cholesterol transporter 1)
- LMAN1 (lectin, mannose binding 1)
- SRGAP1 (SLIT-ROBO Rho GTPase activating protein 1)
- PTPN12 (protein tyrosine phosphatase non-receptor type 12)
- KMT2C (lysine methyltransferase 2C)
- ELL2 (elongation factor for RNA polymerase II 2)
- KDM3A (lysine demethylase 3A)
- HSP90B1 (heat shock protein 90 beta family member 1)
- USP34 (ubiquitin specific peptidase 34)
- OGA (O-GlcNAcase)
- SPRED2 (sprouty related EVH1 domain containing 2)
- UBA6 (ubiquitin like modifier activating enzyme 6)
- ATP13A3 (ATPase 13A3)
- KDM2A (lysine demethylase 2A)
- ABCA1 (ATP binding cassette subfamily A member 1)
- CNOT2 (CCR4-NOT transcription complex subunit 2)
- PDE4D (phosphodiesterase 4D)
- PTGS2 (prostaglandin-endoperoxide synthase 2)
- SPAG9 (sperm associated antigen 9)
- SERPINE1 (serpin family E member 1)
- ITGB1 (integrin subunit beta 1)
- FBXL13 (F-box and leucine rich repeat protein 13)
- COPA (coat protein complex I subunit alpha)
- COG5 (component of oligomeric golgi complex 5)
- BIRC6 (baculoviral IAP repeat containing 6)
- P4HB (prolyl 4-hydroxylase subunit beta)
- RAB27B (RAB27B, member RAS oncogene family)
- PIK3C2A (phosphatidylinositol-4-phosphate 3-kinase catalytic subunit type 2 alpha)
- PID1 (phosphotyrosine interaction domain containing 1)
- CSGALNACT1 (chondroitin sulfate N-acetylgalactosaminyltransferase 1)
- SBF2 (SET binding factor 2)
- USP3 (ubiquitin specific peptidase 3)
- RBPJ (recombination signal binding protein for immunoglobulin kappa J region)
- MAP4K4 (mitogen-activated protein kinase kinase kinase kinase 4)
- FAM13A (family with sequence similarity 13 member A)
- NCOA7 (nuclear receptor coactivator 7)
- ZMYND8 (zinc finger MYND-type containing 8)
- UBR5 (ubiquitin protein ligase E3 component n-recognin 5)
- RAP1B (RAP1B, member of RAS oncogene family)
- MON2 (MON2 regulator of endosome-to-Golgi trafficking)
- CTNND1 (catenin delta 1)
- CD109 (CD109 molecule)
- HDLBP (high density lipoprotein binding protein)
- MORF4L2 (mortality factor 4 like 2)
- SEC31A (SEC31 homolog A, COPII component)
- RBMS3 (RNA binding motif single stranded interacting protein 3)
- NBAS (NBAS subunit of NRZ tethering complex)
- AKAP13 (A-kinase anchoring protein 13)
- ZNF292 (zinc finger protein 292)
- SETD5 (SET domain containing 5)
- ARF4 (ARF GTPase 4)
- CDK17 (cyclin dependent kinase 17)
- SRP54 (signal recognition particle 54)
- PJA2 (praja ring finger ubiquitin ligase 2)
- MARCHF6 (membrane associated ring-CH-type finger 6)
- MRPS6 (mitochondrial ribosomal protein S6)
- RB1CC1 (RB1 inducible coiled-coil 1)
- FOXO3 (forkhead box O3)
- EGR1 (early growth response 1)
- OXSR1 (oxidative stress responsive kinase 1)
- COL12A1 (collagen type XII alpha 1 chain)
- WDR45B (WD repeat domain 45B)
- ZFC3H1 (zinc finger C3H1-type containing)
- ZFAND3 (zinc finger AN1-type containing 3)
- SEC23A (SEC23 homolog A, COPII component)
- FUT8 (fucosyltransferase 8)
- UBR4 (ubiquitin protein ligase E3 component n-recognin 4)
- CALU (calumenin)
- GPC6 (glypican 6)
- LRRC49 (leucine rich repeat containing 49)
- RAB5A (RAB5A, member RAS oncogene family)
- GCC2 (GRIP and coiled-coil domain containing 2)
- MAP1B (microtubule associated protein 1B)
- TBC1D15 (TBC1 domain family member 15)
- ABI1 (abl interactor 1)
- RNF149 (ring finger protein 149)
- AFF4 (ALF transcription elongation factor 4)
- BASP1 (brain abundant membrane attached signal protein 1)
- NF1 (neurofibromin 1)
- SUCO (SUN domain containing ossification factor)
- HELZ (helicase with zinc finger)
- FNDC3B (fibronectin type III domain containing 3B)
- PRRC2C (proline rich coiled-coil 2C)
- SEC24A (SEC24 homolog A, COPII component)
- YME1L1 (YME1 like 1 ATPase)
- TRIO (trio Rho guanine nucleotide exchange factor)
- ITCH (itchy E3 ubiquitin protein ligase)
- IER3 (immediate early response 3)
- TAF1D (TATA-box binding protein associated factor, RNA polymerase I subunit D)
